# Markers Of Tail Of Caudate Nucleus In Striatum PMID22996553

Organism: Homo sapiens
Source: Enrichr library HDSigDB Human 2021
Set type: gene signatures collected for Huntington's disease research
Resource: https://www.hdinhd.org/

Genes (44):
TESPA1 NEUROD2 MTCL1 CADPS2 PRSS1 SSTR2 PRSS2 CDH18 FXYD6P3 LRRC38 FUT1 NPTX1 PKNOX2 CACNB3 FXYD6 COX7A1 TYRP1 CPNE9 KCNK1 EPHX4 CYP26A1 CCKBR PVALB MYL1 SLC8A2
SNCA GNG13 ATP4A TAC3 NPFFR2 RASGRF2 DACT1 MADCAM1 CA10 OLFM3 RASL11B CASQ1 PRSS3 PRSS3P2 ITPKA COL19A1 SHROOM3 KCNH7 CAMKK2

Study: PMID:22996553
